# Gallic acid_NCI-H2347

Organism: Homo sapiens
Source: Harmonizome dataset Tahoe Therapeutics Tahoe 100M Perturbation Atlas
Set type: drug perturbation
Association: gene-drug perturbation associations by differential expression of gene following drug perturbation
Measurement: gene expression by RNA-seq

Gallic acid perturbation in NCI-H2347 cell line (Tahoe Therapeutics)

Increased expression (100):
- POTEF (POTE ankyrin domain family member F)
- ACTG1 (actin gamma 1)
- ITGA2 (integrin subunit alpha 2)
- ENO1 (enolase 1)
- MYH9 (myosin heavy chain 9)
- HSP90AB1 (heat shock protein 90 alpha family class B member 1)
- AHNAK (AHNAK nucleoprotein)
- EFNA5 (ephrin A5)
- APLP2 (amyloid beta precursor like protein 2)
- HSP90AA1 (heat shock protein 90 alpha family class A member 1)
- SAMD4A (sterile alpha motif domain containing 4A)
- ERRFI1 (ERBB receptor feedback inhibitor 1)
- NPM1 (nucleophosmin 1)
- DSPP (dentin sialophosphoprotein)
- PABPC1 (poly(A) binding protein cytoplasmic 1)
- EEF2 (eukaryotic translation elongation factor 2)
- MYL6 (myosin light chain 6)
- PCBP2 (poly(rC) binding protein 2)
- MSN (moesin)
- TPM3 (tropomyosin 3)
- NAV2 (neuron navigator 2)
- VEGFA (vascular endothelial growth factor A)
- HNRNPA1 (heterogeneous nuclear ribonucleoprotein A1)
- CTNNB1 (catenin beta 1)
- YWHAZ (tyrosine 3-monooxygenase/tryptophan 5-monooxygenase activation protein zeta)
- PLEC (plectin)
- RPL3 (ribosomal protein L3)
- MCL1 (MCL1 apoptosis regulator, BCL2 family member)
- HSPA8 (heat shock protein family A (Hsp70) member 8)
- LAMC2 (laminin subunit gamma 2)
- LDHA (lactate dehydrogenase A)
- ENO2 (enolase 2)
- ASPH (aspartate beta-hydroxylase)
- CALR (calreticulin)
- ARRDC3 (arrestin domain containing 3)
- NDRG1 (N-myc downstream regulated 1)
- TXNIP (thioredoxin interacting protein)
- EEF1A1 (eukaryotic translation elongation factor 1 alpha 1)
- AKAP13 (A-kinase anchoring protein 13)
- CTSB (cathepsin B)
- FTH1 (ferritin heavy chain 1)
- RPL4 (ribosomal protein L4)
- ELL2 (elongation factor for RNA polymerase II 2)
- RPS12 (ribosomal protein S12)
- PPP1R15A (protein phosphatase 1 regulatory subunit 15A)
- MYO5B (myosin VB)
- DIAPH1 (diaphanous related formin 1)
- EIF4B (eukaryotic translation initiation factor 4B)
- PKM (pyruvate kinase M1/2)
- EIF4A1 (eukaryotic translation initiation factor 4A1)
- DNAJC5 (DnaJ heat shock protein family (Hsp40) member C5)
- TACSTD2 (tumor associated calcium signal transducer 2)
- MACF1 (microtubule actin crosslinking factor 1)
- EIF4G2 (eukaryotic translation initiation factor 4 gamma 2)
- RPS3 (ribosomal protein S3)
- ANO6 (anoctamin 6)
- GPRC5A (G protein-coupled receptor class C group 5 member A)
- APP (amyloid beta precursor protein)
- HNRNPU (heterogeneous nuclear ribonucleoprotein U)
- NOTCH2 (notch receptor 2)
- SDC4 (syndecan 4)
- P4HB (prolyl 4-hydroxylase subunit beta)
- SLC2A1 (solute carrier family 2 member 1)
- FHIT (fragile histidine triad diadenosine triphosphatase)
- PGBD5 (piggyBac transposable element derived 5)
- BNIP3 (BCL2 interacting protein 3)
- POLR2B (RNA polymerase II subunit B)
- LAMB3 (laminin subunit beta 3)
- SPTBN1 (spectrin beta, non-erythrocytic 1)
- BRD2 (bromodomain containing 2)
- STAT1 (signal transducer and activator of transcription 1)
- TRIO (trio Rho guanine nucleotide exchange factor)
- MAP3K9 (mitogen-activated protein kinase kinase kinase 9)
- RAD51B (RAD51 paralog B)
- VGLL3 (vestigial like family member 3)
- MCTP2 (multiple C2 and transmembrane domain containing 2)
- AHNAK2 (AHNAK nucleoprotein 2)
- RALB (RAS like proto-oncogene B)
- ADAM9 (ADAM metallopeptidase domain 9)
- EIF5 (eukaryotic translation initiation factor 5)
- UCHL1 (ubiquitin C-terminal hydrolase L1)
- CREB3L2 (cAMP responsive element binding protein 3 like 2)
- DOCK5 (dedicator of cytokinesis 5)
- LAMC1 (laminin subunit gamma 1)
- YAP1 (Yes1 associated transcriptional regulator)
- IGFBP3 (insulin like growth factor binding protein 3)
- GBE1 (1,4-alpha-glucan branching enzyme 1)
- ITPR3 (inositol 1,4,5-trisphosphate receptor type 3)
- SET (SET nuclear proto-oncogene)
- MAP1B (microtubule associated protein 1B)
- EIF4G1 (eukaryotic translation initiation factor 4 gamma 1)
- MX1 (MX dynamin like GTPase 1)
- BCL2L1 (BCL2 like 1)
- PPARD (peroxisome proliferator activated receptor delta)
- HNRNPDL (heterogeneous nuclear ribonucleoprotein D like)
- HDGF (heparin binding growth factor)
- MICAL3 (microtubule associated monooxygenase, calponin and LIM domain containing 3)
- YBX1 (Y-box binding protein 1)
- KDM6A (lysine demethylase 6A)
- ADAR (adenosine deaminase RNA specific)

Decreased expression (100):
- HSPA5 (heat shock protein family A (Hsp70) member 5)
- TPT1 (tumor protein, translationally-controlled 1)
- GAPDH (glyceraldehyde-3-phosphate dehydrogenase)
- TMSB10 (thymosin beta 10)
- FN1 (fibronectin 1)
- ERO1A (endoplasmic reticulum oxidoreductase 1 alpha)
- ALCAM (activated leukocyte cell adhesion molecule)
- GNAS (GNAS complex locus)
- S100A6 (S100 calcium binding protein A6)
- RPL35A (ribosomal protein L35a)
- RPL34 (ribosomal protein L34)
- PTMA (prothymosin alpha)
- NPEPPS (aminopeptidase puromycin sensitive)
- S100A10 (S100 calcium binding protein A10)
- WSB1 (WD repeat and SOCS box containing 1)
- TMEM263 (transmembrane protein 263)
- TM4SF1 (transmembrane 4 L six family member 1)
- RAB1A (RAB1A, member RAS oncogene family)
- KDM5B (lysine demethylase 5B)
- CCND1 (cyclin D1)
- ARID4B (AT-rich interaction domain 4B)
- MARCHF6 (membrane associated ring-CH-type finger 6)
- RAB7A (RAB7A, member RAS oncogene family)
- KMT2E (lysine methyltransferase 2E (inactive))
- SEC31A (SEC31 homolog A, COPII component)
- RAD21 (RAD21 cohesin complex component)
- ARF1 (ARF GTPase 1)
- HMGA1 (high mobility group AT-hook 1)
- HSP90B1 (heat shock protein 90 beta family member 1)
- CD2AP (CD2 associated protein)
- ATP1B1 (ATPase Na+/K+ transporting subunit beta 1)
- RRBP1 (ribosome binding protein 1)
- FUT8 (fucosyltransferase 8)
- CD55 (CD55 molecule (Cromer blood group))
- KDM3A (lysine demethylase 3A)
- MBOAT2 (membrane bound glycerophospholipid O-acyltransferase 2)
- ACBD3 (acyl-CoA binding domain containing 3)
- AP2B1 (adaptor related protein complex 2 subunit beta 1)
- RPS6 (ribosomal protein S6)
- NUCKS1 (nuclear casein kinase and cyclin dependent kinase substrate 1)
- SPAG9 (sperm associated antigen 9)
- AP3B1 (adaptor related protein complex 3 subunit beta 1)
- BLZF1 (basic leucine zipper nuclear factor 1)
- SLC38A1 (solute carrier family 38 member 1)
- TMEM123 (transmembrane protein 123)
- RBPJ (recombination signal binding protein for immunoglobulin kappa J region)
- RPS24 (ribosomal protein S24)
- ZNF292 (zinc finger protein 292)
- CNOT2 (CCR4-NOT transcription complex subunit 2)
- FNDC3B (fibronectin type III domain containing 3B)
- GOLGA4 (golgin A4)
- LMAN1 (lectin, mannose binding 1)
- SQSTM1 (sequestosome 1)
- TFG (trafficking from ER to golgi regulator)
- OSBPL3 (oxysterol binding protein like 3)
- TRA2A (transformer 2 alpha homolog)
- PDLIM5 (PDZ and LIM domain 5)
- LMNA (lamin A/C)
- TAF1D (TATA-box binding protein associated factor, RNA polymerase I subunit D)
- SCD (stearoyl-CoA desaturase)
- GNB1 (G protein subunit beta 1)
- ARL6IP1 (ARL6 interacting reticulophagy regulator 1)
- SEC24D (SEC24 homolog D, COPII component)
- CAVIN1 (caveolae associated protein 1)
- WASF2 (WASP family member 2)
- RLF (RLF zinc finger)
- IFI16 (interferon gamma inducible protein 16)
- ZFAND3 (zinc finger AN1-type containing 3)
- CTSD (cathepsin D)
- RABGEF1 (RAB guanine nucleotide exchange factor 1)
- RPL8 (ribosomal protein L8)
- CCNI (cyclin I)
- VCL (vinculin)
- H3-3B (H3.3 histone B)
- CALU (calumenin)
- CERT1 (ceramide transporter 1)
- LY6E (lymphocyte antigen 6 family member E)
- SLC25A36 (solute carrier family 25 member 36)
- FBXO34 (F-box protein 34)
- TNFRSF10B (TNF receptor superfamily member 10b)
- SMURF2 (SMAD specific E3 ubiquitin protein ligase 2)
- MON2 (MON2 regulator of endosome-to-Golgi trafficking)
- RPL32 (ribosomal protein L32)
- RPLP0 (ribosomal protein lateral stalk subunit P0)
- PRRC1 (proline rich coiled-coil 1)
- GPBP1 (GC-rich promoter binding protein 1)
- FBXO11 (F-box protein 11)
- COPB2 (coat protein complex I subunit beta 2)
- ERC2 (ELKS/RAB6-interacting/CAST family member 2)
- CEP350 (centrosomal protein 350)
- CANX (calnexin)
- TSC22D2 (TSC22 domain family member 2)
- SLMAP (sarcolemma associated protein)
- NAP1L1 (nucleosome assembly protein 1 like 1)
- RBM39 (RNA binding motif protein 39)
- MXD1 (MAX dimerization protein 1)
- TKT (transketolase)
- IFRD1 (interferon related developmental regulator 1)
- FAM162A (family with sequence similarity 162 member A)
- CRABP2 (cellular retinoic acid binding protein 2)
